Organism: Homo sapiens
Source: Enrichr library RNAseq Automatic GEO Signatures Human
Set type: genes differentially expressed between conditions of a GEO RNA-seq study

Up-regulated or higher (250):
FAN1, POLR1G, NKX3-1, NDC1, TUBGCP6, HAUS2, H2BC21, ABCA1, WASH5P, ZNF587B, H3C3, DRG1, SLC25A6, CKS2, FAM156A, PPP1R8, RNF115, ATP6V1B2, PRMT5, EIF4E3, STK4, HASPIN, STON2, ZNF629, LA16C-431H6.6,
AQP9, NCAPH, SDHAP2, FOXG1, ZNF507, LETM2, SDE2, PTPRR, RP11-1035H13.3, TRUB2, UTP25, INTS12, SP140, STRIP2, MIMS1, SLC6A15, CRYBG1, PFKFB2, ZBTB40, FBXW2, ABCC9, CH17-264B6.4, RUBCN, SGPL1, CCN3,
UBE2G2, PEG10, ID2, RNF145, H2AC14, TRIML2, TSC1, CENPN, BMS1P4, MT1E, TXLNA, PFAS, GTSE1, SFXN3, ITK, PHF5A, H3C4, SERTAD1, OAS3, DSEL, H2AC12, PLK2, KLHL21, DYNLL1, EFR3B,
CASP2, TRIM25, ZNF57, CHRDL1, RP11-89K11.1, MDN1, ATXN1L, MRPL21, DIS3L, PPAN, CSF1, DEPDC5, KCTD7, SLC16A2, TIMELESS, PQBP1, RFFL, DRP2, ZXDB, NOP9, RPL23, PA2G4, DENND11, IMP4, C5orf63,
ADAMTS1, ADCY8, RGL4, CTB-60B18.22, NOCT, TIMM23, TRIM22, NUP155, H4C3, CASP4, FAM149A, ZFHX3, FADS6, H2AC6, TTF2, GUSBP1, PLAAT3, ATAD3B, UGGT1, HSPA12A, CRYM, ZNF561, DPF3, BAG4, HRNR,
GLRX2, PDE4DIP, DKK1, H4C14, INCENP, AC010970.2, TP53INP1, TPRKB, SHISAL1, MDM2, YIPF1, PAQR3, MIX23, FLCN, DCTPP1, H2AC17, LPCAT1, CDR1, AL109923.1, H2AC20, SLIT2, NEMP1, EMG1, PSMB7, GIGYF2,
ZNF79, EVC, RRP9, ZNF767P, TNFAIP3, H3C14, BUB3, AF011889.5, YJU2, GTF2H2C, CNKSR2, C21orf58, PPIH, HEATR1, ATP6V1A, DNAJC16, PPP1R15B, SAAL1, CEP250, TFRC, H2BC10, ZNF3, IKZF3, H3C8, PSMG1,
EPG5, STX3, H3C15, TNFRSF10D, URB2, POP7, TIMM23B, CDKL1, RBM3, GCNT3, SLC25A16, CRKL, H1-4, MRPL58, HSP90AB3P, EXOSC9, DYRK3, HCAR2, TLN2, H3C12, MFHAS1, RBM19, SP1, SLC7A6, SLC39A9,
ABCC2, RP11-315D16.2, RBM28, MRPL32, PSMG4, ANAPC1, SARS2, CD83, MRPL15, NOP56, INTS7, PSCA, MDM4, PKD1P5, STOM, DUSP7, RP3-461F17.3, SMAD6, UHRF1, DMBX1, TATDN2P2, H3C13, FAHD2B, EI24, KPNA1,
FNIP1, SRSF6, FANCA, ZNF229, PTS, PCMTD2, BTAF1, SPRYD4, NCR3LG1, OSBPL3, FOXJ3, TEX10, DPYSL3, SLC25A37, RBMX2, H2AC19, PITPNM3, TMEM209, EXOC8, ENTPD7, MTHFD1, CH507-42P11.8, EGFR, NOL9, RPF1

Down-regulated or lower (250):
ABCD1, AC093616.4, ADAMTS4, ADGRA2, ADGRB2, ADORA2A, AGPAT1, AGTPBP1, AKAP9, ANGPTL4, ANPEP, APCDD1L, ARL8A, ATF3, ATP6V0C, BBLN, BCL2A1, BEAN1, BEX1, C1QTNF1, C1QTNF12, CALD1, CAMK2N2, CASQ1, CBARP,
CBS, CCDC71L, CCL20, CCL3L3, CCPG1, CD81, CDC42EP2, CDH23, CDK2AP2, CENPE, CENPF, CEP112, CEP162, CGB2, CHAC1, CHST1, CIDEA, CKB, CLIP3, CMTM3, CNIH2, CRABP2, CRIP2, CSDC2, CSF3,
CSPG4, CTC-435M10.3, CTHRC1, CTXN1, CWC22, CXCL2, CXCL3, CXCL5, CXCL8, CYB561A3, DACT3, DBN1, DDIT4, DEPP1, DIRAS1, DNAH10, DNAJB5, DNAJC2, DNAJC25-GNG10, DPYSL4, DUSP1, DYNLT3, DYRK1B, EBI3, EEF1A2,
EIF5B, ENTREP3, ETAA1, ETHE1, EXTL1, FADS2, FBLIM1, FBXO27, FCGBP, FCRLA, FIBCD1, FOSB, FSCN1, FXYD5, FYN, GCC2, GOLGA4, GOLGB1, GPT2, H1-10, H2AC18, HAS1, HCN2, HDAC5, HES7,
HILPDA, HMGN5, HSD11B1L, HSPB1, HSPB7, IFITM3, IFT81, IGFBP3, IGFBP4, IL11, IL1A, IL1B, IL1RN, IL24, IL6, INHBA, INSIG1, IRF2BPL, ISYNA1, ITGAD, JDP2, KCNH2, KDELR1, KIF18A, KIF20B,
KLHDC7B, KRT75, KRT79, KTN1, LIMD2, LINC03040, LRFN1, LRP10, LRRC15, LRRC24, LRRCC1, LUM, MAP1LC3A, MARCKS, MARCKSL1, MCHR1, MEIS3, MLLT11, MMP17, MOSPD3, MRGPRF, MSC, MSMO1, MT-ND1, MT-ND4,
MTATP6P1, MUC6, MYADM, MYL9, MYO1D, NBDY, NEMF, NEU4, NFATC4, NOTCH3, NOTUM, NR4A1, NUCB2, OCEL1, PCBP3, PCDH1, PCMTD1, PDLIM1, PGF, PHF13, PI3, PIANP, PIBF1, PLCD1, PLPPR2,
PLXND1, PMEPA1, PNPLA2, PNPLA7, PNRC1, POU6F1, PPDPF, PPIG, PPP1R13L, PRAF2, PSIP1, PTGS2, PTOV1, QPRT, RAB43, RARG, RASA4, RASA4B, RASD2, RIN3, RNF6, RP11-196G11.1, S100A10, SALL2, SCG5,
SEC61G, SECTM1, SERINC2, SESN2, SESN3, SH3BP1, SLC16A6, SLC29A4, SLC67A1, SLC6A9, SLC7A5, SMOX, SP6, SSC5D, STAC2, STON1, SYNDIG1, SYT7, TCEA2, TCIM, TGFB1I1, TGFBR3L, TGM2, THBD, TIMP1,
TIMP2, TIMP3, TM7SF2, TMEM119, TMEM256-PLSCR3, TMEM86B, TMEM8B, TP53INP2, TPR, TREM1, TRIB3, TUBA1A, TWIST2, UNC5B, UPF3B, VASP, VEGFB, VGF, VPS37D, WFDC5, ZC3H13, ZDHHC1, ZFYVE28, ZNF580, ZSWIM9

Gene list: E2F6 Tmz Chemoresistance Egfrviii GSE112735 1
Study: GSE112735
